Organism: Homo sapiens
Source: Harmonizome dataset CM4AI KOLF21J CRISPRi Gene Perturbation Atlas
Set type: gene perturbation
Association: gene-gene perturbation associations by differential expression of gene A following perturbation of gene B
Measurement: gene expression by RNA-seq

Increased expression (215):
FAM90A26, OR2J3, TUBB1, ALPK2, LYZL6, SLC9C2, STRA8, F7, PTGER4, ZNF556, SLC4A9, UNC13C, INHBC, SPOCK2, CHRNG, KLRK1, CELF3, PLIN4, HCRTR1, PON1, BTLA, RPL3L, TDRD1, TMEM217, IL18R1,
SPAG8, BOLA2, EMCN, CAMK1G, CCDC87, RNASE6, KRTAP4-1, PRSS21, SLC22A9, MAS1, RLN3, MEIKIN, SOWAHB, NPIPA8, IDUA, BFSP2, DIO3, GALR3, ETV2, SCIN, HRH1, ANKRD42-DT, CES4A, GIPC3, GBP3,
MCHR1, GPX5, CAPN9, CD300LF, SPATA31H1, ELOVL3, SELE, CCN3, NOTCH2NLB, DEFB109B, C8orf90, CIMAP1B, ZNF593OS, INSYN1, SMIM31, CFAP107, CMKLR2, STX11, SPRR2F, MUSTN1, GOLGA6L4, IL31RA, MAG, DAO, ACTL10,
IL12RB1, ATP6V1B1, GJA9, GJA5, OR51B5, CBLN3, C10orf53, BEST3, GPR83, LRRC71, PGA5, C6, PRR18, NHLRC1, HAPLN2, TMPRSS11A, SERPINA5, MESP1, LY96, RBM20, ENDOU, HGFAC, ANKRD55, GBA3, CLPS,
GABRD, CXCR2, OR3A1, PLA2G4E, DMRT1, SPRN, CALML6, NTSR2, VSTM1, ERICH3, CTXN2, C22orf42, FAM209B, EMILIN1, CDH15, PDZRN4, CD53, PLET1, TBC1D10C, BPIFB4, KLK6, CHIT1, TPSG1, DCLK3, GLOD5,
MUCL1, POF1B, DNAJC22, TMIGD3, HOXB1, SLC38A11, INSL4, TRAF3IP3, IL37, MFAP5, GPR150, LAMB3, CD226, NPY2R, PITX1, R3HDML, C22orf31, TEX26, STRC, DSPP, ANXA9, TGM3, CCNO, CHRM1, TMIGD2,
EPO, PLCD4, OR52N4, AKR7A3, CSDC2, NYX, APOL1, IL10RA, OR11G2, EFCAB12, SYTL5, FOXL2, FPGT, INHBA, SNX30, TMEM250, PF4, CCDC28B, UBA5, SSR2, SMCO4, C2orf92, CISH, CNTN5, MICAL2,
SEMA3G, C17orf78, NPIPA5, P4HB, CCDC80, ALDH1L1, PIP4P1, ETS2, ZNF8, FAM171B, WFDC13, SMIM17, CYP2A13, DAP3, GAGE10, TNFAIP3, ADGRG3, GRHPR, ARRDC4, PDE8B, SCAMP2, SAXO2, APIP, ARRDC1, SIK1,
PBLD, ZFC3H1, FXYD1, ZNF34, CYP20A1, PCNA, UPRT, MCRIP1, GOLGA7, MEAK7, MCTS1, ARGLU1, TM9SF4, NPIPA6, SH3RF2

Decreased expression (82):
PCP4L1, ROM1, ALOX15, MMP20, DLX4, TRPV6, SLC39A5, TRIM73, BTK, CD19, MS4A4E, PDE6C, PRB2, RHOXF2, ATP2B3, CLEC20A, TTLL10, SLC52A3, ZMYND15, P2RX3, UBXN10, CD79B, SCUBE2, DPEP1, AASDHPPT,
FAS, ARL6IP5, HMGB2, CLDN15, TNFRSF1B, P4HTM, OPLAH, ATRN, SMIM18, ETV6, CYTIP, PORCN, PLAC1, HTR2B, ACTMAP, NDUFV1, METTL22, DNAJB9, ZNF830, RP9, UTP4, PTPRU, METTL2B, MTRFR, CFAP54,
HNRNPAB, OTUD7B, PUDP, RGS6, ZNF524, BMP8A, UPK3B, STIL, ASAH2B, NME7, PURA, SNAI1, TRANK1, ZMAT4, LIF, SSC5D, AQP5, NPIPB5, SPDYE3, SMIM20, TIPARP, GALNT13, CISD1, BOD1L1, AUH,
ARID4A, FOCAD, EIF4A2, DIAPH2, MTERF4, RNF128, DKK3

Set: SPEG
SPEG complex locus. This gene encodes a protein with similarity to members of the myosin light chain kinase family. This protein family is required for myocyte cytoskeletal development. Studies in mouse have determined that a lack of this protein affected myocardial development. Multiple alternatively spliced transcript variants have been reported for this gene, but the full-length nature of only two variants that encode different protein isoforms has been defined. [provided by RefSeq, Mar 2010] (NCBI Entrez Gene Database, 10290)
